# BRD-K86454955

Organism: Homo sapiens
Source: Harmonizome dataset LINCS L1000 CMAP Chemical Perturbation Consensus Signatures
Set type: small molecule perturbation
Association: gene-small molecule associations by differential expression of gene following small molecule perturbation
Measurement: gene expression by L1000 assay

Increased expression (227):
ITGA9, TBC1D2B, GRAP2, ANGPTL2, CDC25B, CD6, ARAF, TNXB, CD3E, ITPKB, FYN, RBM10, TAPBP, EXOC3, RANBP10, ZNF672, SDHAP1, SOX2, FOXO4, FAXDC2, REN, MARK3, ST7, AMMECR1, TXK,
CKAP5, TMBIM6, ESYT1, ACO2, ITIH5, ICMT, LAMP1, SELENBP1, WWP2, CX3CL1, QPRT, IGF2R, NCALD, IK, DDX24, PCSK7, PIK3C2B, KLK11, SLC38A7, SIRT2, PPP2R5A, MGLL, ZNF451, ATP6AP1, ATG9A,
CDIPT, GAS7, PPT2, GUSB, MAP3K4, SLC25A1, CHST3, CD247, BRD2, CDK12, HERC1, USP9X, TRIM26, VPS39, PRAF2, CENPE, CENPF, TENT4A, LGALS8, BAG6, VPS4A, GLG1, BTN3A1, EZH1, PLXND1,
DUSP14, TPPP3, TERF2IP, PLAGL2, TP53BP1, EFNA1, CLEC1B, HSPB8, ACTR1A, RNF24, TUBB1, WNK1, MAPK13, SAFB, CD248, TNMD, ERBB3, LAMA2, APPBP2, IL21R, GIMAP5, EPB42, FAM8A1, ELAC2, NOD1,
SRGAP3, CLOCK, TPP1, HTATSF1, TNIP2, SACM1L, CDK11A, FNBP4, RNF122, BRD8, LIMS3, CCL2, IDH3G, ZW10, IRF1, USP20, RHCE, CUTA, SEC24C, PLCG1, LILRB5, ST3GAL1, DCSTAMP, DLK1, WAS,
HARS1, DAB2, FLOT2, SYNRG, FBXO7, SDHA, PCDHA3, FBLN5, SLC25A44, BPGM, DNAH9, CDK19, SRPRA, CSPG4, WBP4, RHD, ANAPC5, CLCN3, ELMO2, MAP4K1, TIAM1, ITSN2, RPS6KA2, WDTC1, AATF,
EBI3, PPP2R1B, PRG4, SLC19A3, NPHP4, SMPD1, UBA1, EDC4, ILRUN, DNAI2, MPRIP, MYL4, SRRT, CPM, SLC46A3, MSH6, ZAP70, CEMIP2, EGFR, TUBB2B, APOL2, TAL1, VASH1, SEC61A1, MMP3,
DDR2, SLC12A7, GPI, EBF2, NES, PTDSS1, DYNC1H1, RAMP2, CEACAM21, ANK1, TMEM140, MMP10, LARP4, TMEM222, TCF7, USP11, SF3A1, CHERP, TEX28, CYB5R3, SYNPO, OS9, ALDOC, KIAA0040, ABCF1,
RUNX1, MAN1C1, IQSEC1, MAP4K4, COLEC11, TTC3, CELF2, CYLD, RYBP, LY9, EPS8, STARD3, KLRK1, PYHIN1, EPRS1, TWF1, VPS16, LMBR1L, CETP, BTN3A3, PTPRA, TNS1, TMCC2, PPIL2, BTN3A2,
SOX13, MAP1A

Decreased expression (216):
PPP3CA, PDS5B, LINC00472, CLDN8, LYPD3, RAD52, DCK, FAM216A, RPS4X, CYB5R4, ZKSCAN7, SV2B, RPS27A, CSTA, RPS3A, SFMBT1, DUS4L, SMAD4, PPP1R3A, CDC42SE1, DIO2, PGGT1B, NDUFS1, GABRA1, ADGRA3,
TIMM8B, EMC8, NEK4, PRDX3, MLLT10, ZNF334, LY6D, VRK2, EXT1, HIKESHI, CSF2RA, TEX11, CCT4, RWDD3, EBAG9, CASD1, SMAD5, FABP5, SEPHS1, GNL3, MRPS28, AP1AR, PAM16, ERCC8, UBE2V2,
LY86, TMEM47, SERPINI2, FOXC1, SATB2, GKN1, ARPC5, ATG12, RANBP1, RMI1, SOX15, GPALPP1, DCAF17, CLEC4A, MRPL19, CNOT7, C5, GPN1, LIPF, EIPR1, NUAK1, CYP2R1, POSTN, EXOSC2, SLC41A3,
SCN2A, PTMA, CROT, RIOX2, S100A14, ABCA11P, FAS, INTS3, EVI2A, AZI2, KRT10, MARCHF7, TCL1A, EDF1, EHF, ZNF280D, ETV6, GADD45GIP1, EREG, TLK1, LIAS, ACTR2, PARP11, SLC12A5, TTC33,
PTEN, POLR2G, MRPS18C, EXOSC8, TP53, NHEJ1, TRDMT1, OGFRL1, METTL5, NCF2, CCNB1IP1, PPP4R3B, GLIPR1, ADSS2, PRELID3A, NMT2, MFF, FEV, ATRAID, RPL24, MAGOHB, BOLA1, UBE2K, CKS1B, GRWD1,
SLC1A2, ATP6V1G1, AKR1B10, COL4A6, FDX1, C11orf58, MTHFS, BMI1, MRPL35, ALDH1L1, H1-0, RPL26L1, MCM3AP-AS1, CDK2AP1, ANAPC10, QRSL1, CDH18, MED28, NDUFC1, SUV39H2, KRR1, PTK6, SIPA1L3, LAMTOR2, ANAPC13,
FCER1A, SPATS2L, HSPE1, NDUFAB1, PCDH8, PUS1, TBL1XR1, CIAO1, NXN, DGUOK, BCAP29, VANGL1, CPLANE1, SPCS1, CAAP1, P2RY2, SUGCT, TMEM268, FZD7, POT1, HSPA14, UBE2E3, RFC3, MRPL52, ERG,
STOML2, CRYZL1, IL2RA, PTBP3, PPP1R13L, GTF2H5, CCK, UMPS, RAD51B, RWDD2B, HPX, FGF21, ABCA4, EIF2S1, EYA2, SLC25A12, CCZ1B, PLAU, TNFSF8, IPO5, ILF2, ATP5MC3, UGGT2, DSN1, MPHOSPH6,
ZNF33B, CTNNB1, BANF1, AIMP2, SRSF7, PNPLA4, PUM2, NDUFS4, XRCC4, NDUFA7, GIN1, TPM4, MST1R, PALLD, ATP5F1C, GEMIN6
